Organism: Homo sapiens
Source: Enrichr library LINCS L1000 Chem Pert
Set type: genes differentially expressed after treatment with a drug or compound
Resource: https://clue.io/

Up-regulated or higher (69):
AASS, ABI2, ACAT2, ACKR4, ALMS1, ANK1, ANKRA2, APOA1, APOE, ARHGAP28, ARID1A, ATOSB, ATP6V0A1, ATXN2L, BAP1, BAX, BCL7C, BTD, C1orf116, CALU, CAPN9, CCND2, CD2BP2, COCH, COL18A1,
COX7C, CPA2, CRISP1, CSF2RA, DCAF11, DSG2, DYSF, EDEM3, EI24, ENDOU, FOXC2, GHR, GNAI3, GZMH, HSPA1L, HSPH1, IFNGR1, INKA2, ITGA8, JAM2, JMJD7, KDM6A, KIF17, LSM14A, LST1,
MTHFD2, MVP, NEU2, NOTCH1, ODR4, OGFRL1, OMG, P4HA2, PHGDH, POU3F2, PPFIBP2, PPIA, PPP1R7, RETREG2, SHTN1, SKP1, ZNF407, ZNF586, ZNF821

Down-regulated or lower (49):
- AKR1C1 (aldo-keto reductase family 1 member C1)
- ALDH3B1 (aldehyde dehydrogenase 3 family member B1)
- ARHGAP15 (Rho GTPase activating protein 15)
- ATP2C1 (ATPase secretory pathway Ca2+ transporting 1)
- ATP6V1D (ATPase H+ transporting V1 subunit D)
- BUB1 (BUB1 mitotic checkpoint serine/threonine kinase)
- C2 (complement C2)
- CABIN1 (calcineurin binding protein 1)
- CALM1 (calmodulin 1)
- CAPZB (capping actin protein of muscle Z-line subunit beta)
- CASP3 (caspase 3)
- CD209 (CD209 molecule)
- CDK5RAP3 (CDK5 regulatory subunit associated protein 3)
- CEMP1 (cementum protein 1)
- CHD3 (chromodomain helicase DNA binding protein 3)
- CLINT1 (clathrin interactor 1)
- COQ8A (coenzyme Q8A)
- CTNND1 (catenin delta 1)
- DGKA (diacylglycerol kinase alpha)
- DPY19L2P2 (DPY19L2 pseudogene 2)
- DSP (desmoplakin)
- EFHD1 (EF-hand domain family member D1)
- ELK4 (ETS transcription factor ELK4)
- FEV (FEV transcription factor, ETS family member)
- FKBP1A (FKBP prolyl isomerase 1A)
- GNPDA1 (glucosamine-6-phosphate deaminase 1)
- GTF3A (general transcription factor IIIA)
- GUF1 (GTP binding elongation factor GUF1)
- HFE (homeostatic iron regulator)
- HLA-DRA (major histocompatibility complex, class II, DR alpha)
- HRH3 (histamine receptor H3)
- IFNA2 (interferon alpha 2)
- JADE2 (jade family PHD finger 2)
- JMJD6 (jumonji domain containing 6, arginine demethylase and lysine hydroxylase)
- KAZN (kazrin, periplakin interacting protein)
- MRPL19 (mitochondrial ribosomal protein L19)
- NPRL2 (NPR2 like, GATOR1 complex subunit)
- NQO2 (N-ribosyldihydronicotinamide:quinone dehydrogenase 2)
- NR5A2 (nuclear receptor subfamily 5 group A member 2)
- PCM1 (pericentriolar material 1)
- PRR15L (proline rich 15 like)
- PTPRK (protein tyrosine phosphatase receptor type K)
- RPL18 (ribosomal protein L18)
- SMNDC1 (survival motor neuron domain containing 1)
- SOX11 (SRY-box transcription factor 11)
- TACC2 (transforming acidic coiled-coil containing protein 2)
- TOX4 (TOX high mobility group box family member 4)
- UBE2L6 (ubiquitin conjugating enzyme E2 L6)
- USP14 (ubiquitin specific peptidase 14)

Gene list: CPC014 HT29 6H-BRD-K01436366-10.0
